LJP006 SKBR3 24H-BMS-387032-0.37
Homo sapiens, Enrichr library LINCS L1000 Chem Pert

Set type: genes differentially expressed after treatment with a drug or compound
Resource: https://clue.io/

Up-regulated or higher (143):
A2M, ABCG2, ADA2, ADH1B, ALDH5A1, AP1S2, AQP1, ATF3, BID, BMP2, BSG, C6orf62, CADM1, CALD1, CAV1, CCL20, CCN1, CCN2, CCND2, CD3D, CES2, CHAC1, CITED2, CLEC2B, COL4A5,
COL5A2, COLEC12, COTL1, CRYAB, CTSB, CTSG, CXCL8, CYP1A1, DLX2, ECM1, EGR1, ELANE, EMP3, EPHA3, ERBB4, FABP5, FAM8A1, FBN1, FBXO2, FEZ1, FHL1, FLRT2, FMO2, FN1, FOXC1,
FST, FTO, GBP1, GLIPR1, GNAI1, GPATCH8, GPM6A, GPM6B, GPNMB, GPX3, GRB14, HACD1, HSPB8, ID3, IFITM1, IFITM2, IFITM3, IFRD2, IGFBP2, IGFBP7, IL2RG, IL6, ISG15, ITGAV, ITM2A,
ITM2C, KCNJ16, KLF9, LGALS1, LGALS3, LMO4, LOX, MARCHF6, MCOLN1, MEF2C, METRN, MFAP5, MICB, MMP9, MSX1, MT1E, MT1F, MT1G, MT1H, MT1HL1, MXI1, MXRA5, MXRA7, NACC2, NR1D2,
NR4A2, OXR1, PAM, PCDH7, PIK3IP1, PRKACB, PRKCB, PTGS1, PTN, PVALB, RCBTB2, RHOV, RNASET2, SDC2, SELL, SEPTIN6, SERPINF1, SERPING1, SH3BGRL, SLC16A1, SMC1A, SNX10, SRPRA, STC1, TAGLN,
TENT5A, TF, TFPI2, THBS4, TICAM1, TIMP3, TLE2, TNC, TPP1, TRBC1, TSPAN1, TSPAN7, TTC3, TXNIP, XAF1, XIST, ZNF292, ZNF91

Down-regulated or lower (104):
- SCAND1 (SCAN domain containing 1)
- TOX3 (TOX high mobility group box family member 3)
- KRT7 (keratin 7)
- CASC3 (CASC3 exon junction complex subunit)
- CEACAM5 (CEA cell adhesion molecule 5)
- FASN (fatty acid synthase)
- XPO1 (exportin 1)
- LIMCH1 (LIM and calponin homology domains 1)
- ARFIP2 (ARF interacting protein 2)
- HSPA1A (heat shock protein family A (Hsp70) member 1A)
- DNAJB1 (DnaJ heat shock protein family (Hsp40) member B1)
- DNAJA1 (DnaJ heat shock protein family (Hsp40) member A1)
- HPGD (15-hydroxyprostaglandin dehydrogenase)
- TMEM176B (transmembrane protein 176B)
- ZWINT (ZW10 interacting kinetochore protein)
- CEP15 (centrosomal protein 15)
- SLC5A6 (solute carrier family 5 member 6)
- HSPH1 (heat shock protein family H (Hsp110) member 1)
- CDC6 (cell division cycle 6)
- MAP7 (microtubule associated protein 7)
- XBP1 (X-box binding protein 1)
- CANT1 (calcium activated nucleotidase 1)
- CCND1 (cyclin D1)
- AKR1B10 (aldo-keto reductase family 1 member B10)
- MKNK2 (MAPK interacting serine/threonine kinase 2)
- GSDMB (gasdermin B)
- SPINT2 (serine peptidase inhibitor, Kunitz type 2)
- EEF1D (eukaryotic translation elongation factor 1 delta)
- MMP12 (matrix metallopeptidase 12)
- TMEM97 (transmembrane protein 97)
- CSTF1 (cleavage stimulation factor subunit 1)
- MTHFD2 (methylenetetrahydrofolate dehydrogenase (NADP+ dependent) 2, methenyltetrahydrofolate cyclohydrolase)
- RAB11FIP1 (RAB11 family interacting protein 1)
- CRNKL1 (crooked neck pre-mRNA splicing factor 1)
- ALCAM (activated leukocyte cell adhesion molecule)
- TIMM9 (translocase of inner mitochondrial membrane 9)
- MED24 (mediator complex subunit 24)
- RAPGEF5 (Rap guanine nucleotide exchange factor 5)
- LRIG1 (leucine rich repeats and immunoglobulin like domains 1)
- SOCS1 (suppressor of cytokine signaling 1)
- MUC5B (mucin 5B, oligomeric mucus/gel-forming)
- S100A9 (S100 calcium binding protein A9)
- FEN1 (flap structure-specific endonuclease 1)
- RIN2 (Ras and Rab interactor 2)
- S100A7 (S100 calcium binding protein A7)
- KCNN4 (potassium calcium-activated channel subfamily N member 4)
- DHCR24 (24-dehydrocholesterol reductase)
- NOP56 (NOP56 ribonucleoprotein)
- CDC25B (cell division cycle 25B)
- CDC20 (cell division cycle 20)
- DAG1 (dystroglycan 1)
- DDX3Y (DEAD-box helicase 3 Y-linked)
- PCNA (proliferating cell nuclear antigen)
- AZGP1 (alpha-2-glycoprotein 1, zinc-binding)
- DEPP1 (DEPP autophagy regulator 1)
- PNP (purine nucleoside phosphorylase)
- CLGN (calmegin)
- TACSTD2 (tumor associated calcium signal transducer 2)
- JPT2 (Jupiter microtubule associated homolog 2)
- HSPA8 (heat shock protein family A (Hsp70) member 8)
- FBL (fibrillarin rRNA 2'-O-methyltransferase)
- SEC23B (SEC23 homolog B, COPII component)
- SQSTM1 (sequestosome 1)
- OPN3 (opsin 3)
- MSMB (microseminoprotein beta)
- UBE3C (ubiquitin protein ligase E3C)
- MLPH (melanophilin)
- SLPI (secretory leukocyte peptidase inhibitor)
- CD24 (CD24 molecule)
- BLMH (bleomycin hydrolase)
- ATP1B1 (ATPase Na+/K+ transporting subunit beta 1)
- PRSS2 (serine protease 2)
- CRIP1 (cysteine rich protein 1)
- EIF4A3 (eukaryotic translation initiation factor 4A3)
- GDI2 (GDP dissociation inhibitor 2)
- ATP2A3 (ATPase sarcoplasmic/endoplasmic reticulum Ca2+ transporting 3)
- NET1 (neuroepithelial cell transforming 1)
- STIP1 (stress induced phosphoprotein 1)
- PSMD3 (proteasome 26S subunit, non-ATPase 3)
- TTC39A (tetratricopeptide repeat domain 39A)
- YBX3 (Y-box binding protein 3)
- WIPF2 (WAS/WASL interacting protein family member 2)
- GALE (UDP-galactose-4-epimerase)
- SNRPB (small nuclear ribonucleoprotein polypeptides B and B1)
- DEGS1 (delta 4-desaturase, sphingolipid 1)
- TXLNA (taxilin alpha)
- CSE1L (chromosome segregation 1 like)
- RRM2 (ribonucleotide reductase regulatory subunit M2)
- CYP1B1 (cytochrome P450 family 1 subfamily B member 1)
- TYMS (thymidylate synthetase)
- SMC4 (structural maintenance of chromosomes 4)
- UBE2I (ubiquitin conjugating enzyme E2 I)
- NKX3-1 (NK3 homeobox 1)
- FGFR2 (fibroblast growth factor receptor 2)
- RRBP1 (ribosome binding protein 1)
- DCK (deoxycytidine kinase)
- KDM5D (lysine demethylase 5D)
- PSMG1 (proteasome assembly chaperone 1)
- CCNA2 (cyclin A2)
- VOPP1 (VOPP1 WW domain binding protein)
- GCH1 (GTP cyclohydrolase 1)
- IDH3B (isocitrate dehydrogenase (NAD(+)) 3 non-catalytic subunit beta)
- STXBP1 (syntaxin binding protein 1)
- TSPYL5 (TSPY like 5)
